Gene list: NDUFS7
Species: Homo sapiens
Database: Harmonizome dataset CM4AI KOLF21J CRISPRi Gene Perturbation Atlas
Description: NADH dehydrogenase (ubiquinone) Fe-S protein 7, 20kDa (NADH-coenzyme Q reductase). This gene encodes a protein that is a subunit of one of the complexes that forms the mitochondrial respiratory chain. This protein is one of over 40 subunits found in complex I, the nicotinamide adenine dinucleotide (NADH):ubiquinone oxidoreductase. This complex functions in the transfer of electrons from NADH to the respiratory chain, and ubiquinone is believed to be the immediate electron acceptor for the enzyme. Mutations in this gene cause Leigh syndrome due to mitochondrial complex I deficiency, a severe neurological disorder that results in bilaterally symmetrical necrotic lesions in subcortical brain regions. [provided by RefSeq, Jul 2008] (NCBI Entrez Gene Database, 374291)
Set type: gene perturbation
Association: gene-gene perturbation associations by differential expression of gene A following perturbation of gene B
Measurement: gene expression by RNA-seq

Increased expression (208):
ZNF503, SERPINE3, PNMA5, ZNF560, KCNJ9, PAX6, SLC22A13, SSMEM1, FNDC7, ZNF467, PCDHB1, GLUD2, SCN2B, SERPINA12, CELF3, NXPH3, BTC, TRIM14, TSGA13, OR2A42, OPRL1, SSTR5, SLC9C2, OR4D9, HMX3,
LDHC, CHRNB3, ITIH6, GRM6, RBP4, FCGR3B, PRDM13, TAS2R10, IL2RB, UNC45B, OTUD6A, TRPV6, TMEM121, NPIPA8, MUC20, TREML1, NAA11, NPC1L1, REELD1, SRGN, PDF, LMNTD1, RPL21, PPP2R2B, OR52E4,
HTR3C, PNPLA1, SPEM1, GRAMD1C, OR10H1, H2BC12L, SERTM2, H2BW1, MSANTD5, MINAR2, DYNC2I1, H1-6, CES4A, MS4A13, SPDYC, INSRR, GPR75, SIX3, HRH4, FOLR1, SPANXB1, CD274, INHBC, SOX1, SYCP2,
LIPJ, ACTL10, C6orf118, FAM186A, TLR4, IL4, SIM2, OR2AT4, PCDHB11, SCRG1, FGF21, HGFAC, C1orf159, PRM1, PLET1, CYP4F22, TMED8, TAF7L, APOC4, TRIM55, CXCR6, GPR12, CEBPE, ODAM, NACA2,
FNDC8, CCL25, HAMP, TCEA3, OXGR1, LRTM2, SNAPC4, ENTPD7, DCN, ITGAL, IGSF10, CLEC18A, NPY2R, RPL12, SLC17A4, GOLGA8J, FLRT3, IDI2, UBXN10, VWA3B, ANKRD20A1, TEX12, CTXN2, TPPP2, GDPD3,
GSTA1, PRH2, PDK4, ALLC, MMP12, RAX, GH1, PURG, RNF223, OR56B1, HEPACAM, TGM6, FGF16, TMPRSS13, ABCD2, KCNK13, CARD9, SCGB2A1, GPR50, NUTM2A, C5AR2, ACSM4, ASCL3, BANF2, NDRG1,
WDR17, ARCN1, TNS4, COL12A1, FGF18, POSTN, TMPRSS5, MMP15, BRI3, ALPK2, ABCB4, RAB11A, RRP15, SFT2D1, THBS2, RPS25, MRPL41, LIN28A, NT5DC3, SEC22A, RPL14, INPP1, NIPBL, BBOF1, EXOC1,
UGP2, ROCK2, CTXN1, TUFT1, SIRT2, RPS17, NCOA4, TMEM138, PHLPP2, CEP20, BNIP3, ZMYND19, TCN2, TFCP2, NLGN3, MBTPS1, MFSD11, DIPK2A, RNF20, KREMEN2, KLF16, RPS10, CCT5, SCAND3, AK2,
CPNE7, PPA2, STXBP6, RPS15, TOP6BL, KCNK17, MEI1, ATP6AP1

Decreased expression (111):
- TSNAX (translin associated factor X)
- NME9 (NME/NM23 family member 9)
- PIP4K2C (phosphatidylinositol-5-phosphate 4-kinase type 2 gamma)
- ATP6V1A (ATPase H+ transporting V1 subunit A)
- NUP43 (nucleoporin 43)
- LDHAL6A (lactate dehydrogenase A like 6A)
- TRIM68 (tripartite motif containing 68)
- IFTAP (intraflagellar transport associated protein)
- HMMR (hyaluronan mediated motility receptor)
- CD37 (CD37 molecule)
- ACVR1B (activin A receptor type 1B)
- XKR9 (XK related 9)
- PNMA6A (PNMA family member 6A)
- HIC2 (HIC ZBTB transcriptional repressor 2)
- ARPC5 (actin related protein 2/3 complex subunit 5)
- TMTC2 (transmembrane O-mannosyltransferase targeting cadherins 2)
- NDUFS7 (NADH:ubiquinone oxidoreductase core subunit S7)
- FBXO48 (F-box protein 48)
- MSRA (methionine sulfoxide reductase A)
- DUSP6 (dual specificity phosphatase 6)
- PRDM7 (PR/SET domain 7)
- HSH2D (hematopoietic SH2 domain containing)
- MRNIP (MRN complex interacting protein)
- UGT8 (UDP glycosyltransferase 8)
- CMTR2 (cap methyltransferase 2)
- SGK3 (serum/glucocorticoid regulated kinase family member 3)
- ELAPOR1 (endosome-lysosome associated apoptosis and autophagy regulator 1)
- IRF7 (interferon regulatory factor 7)
- LEKR1 (leucine, glutamate and lysine rich 1)
- QRFPR (pyroglutamylated RFamide peptide receptor)
- SYCE3 (synaptonemal complex central element protein 3)
- POT1 (protection of telomeres 1)
- ACOT11 (acyl-CoA thioesterase 11)
- BOLA2B (bolA family member 2B)
- SRSF3 (serine and arginine rich splicing factor 3)
- AZGP1 (alpha-2-glycoprotein 1, zinc-binding)
- LMO1 (LIM domain only 1)
- OLIG1 (oligodendrocyte transcription factor 1)
- PCDHB3 (protocadherin beta 3)
- MCM2 (minichromosome maintenance complex component 2)
- SH2D5 (SH2 domain containing 5)
- MYL7 (myosin light chain 7)
- DMRTC1B (DMRT like family C1B)
- SPAM1 (sperm adhesion molecule 1)
- CNTN6 (contactin 6)
- DNAI7 (dynein axonemal intermediate chain 7)
- MMD2 (monocyte to macrophage differentiation associated 2)
- ATP2B3 (ATPase plasma membrane Ca2+ transporting 3)
- TMEM179 (transmembrane protein 179)
- C1QTNF2 (C1q and TNF related 2)
- TBX3 (T-box transcription factor 3)
- C10orf67 (chromosome 10 open reading frame 67)
- DNAAF1 (dynein axonemal assembly factor 1)
- TBX22 (T-box transcription factor 22)
- ANGPT4 (angiopoietin 4)
- TLR7 (toll like receptor 7)
- PARP3 (poly(ADP-ribose) polymerase family member 3)
- HPCAL4 (hippocalcin like 4)
- RADX (RPA1 related single stranded DNA binding protein, X-linked)
- MFAP4 (microfibril associated protein 4)
- VSTM1 (V-set and transmembrane domain containing 1)
- HTR1F (5-hydroxytryptamine receptor 1F)
- BTBD19 (BTB domain containing 19)
- ACSM1 (acyl-CoA synthetase medium chain family member 1)
- INHA (inhibin subunit alpha)
- TMEM184A (transmembrane protein 184A)
- POPDC2 (popeye domain cAMP effector 2)
- APAF1 (apoptotic peptidase activating factor 1)
- TMEM215 (transmembrane protein 215)
- CLCNKB (chloride voltage-gated channel Kb)
- KCNH3 (potassium voltage-gated channel subfamily H member 3)
- POTEJ (POTE ankyrin domain family member J)
- GRIN1 (glutamate ionotropic receptor NMDA type subunit 1)
- DAGLA (diacylglycerol lipase alpha)
- MCL1 (MCL1 apoptosis regulator, BCL2 family member)
- CXCL1 (C-X-C motif chemokine ligand 1)
- MZB1 (marginal zone B and B1 cell specific protein)
- B3GALT2 (beta-1,3-galactosyltransferase 2)
- TMEM217 (transmembrane protein 217)
- CR1 (complement C3b/C4b receptor 1 (Knops blood group))
- GALNTL5 (polypeptide N-acetylgalactosaminyltransferase like 5)
- MPL (MPL proto-oncogene, thrombopoietin receptor)
- PRDM12 (PR/SET domain 12)
- CAPS (calcyphosine)
- CLCN1 (chloride voltage-gated channel 1)
- STK31 (serine/threonine kinase 31)
- ZMYND15 (zinc finger MYND-type containing 15)
- SOX12 (SRY-box transcription factor 12)
- IRAG1 (inositol 1,4,5-triphosphate receptor associated 1)
- ZFAND2B (zinc finger AN1-type containing 2B)
- C7orf25 (chromosome 7 open reading frame 25)
- ECT2L (epithelial cell transforming 2 like)
- TAF2 (TATA-box binding protein associated factor 2)
- TCAF1 (TRPM8 channel associated factor 1)
- OXTR (oxytocin receptor)
- DHRS1 (dehydrogenase/reductase 1)
- LRRC75B (leucine rich repeat containing 75B)
- GRHL3 (grainyhead like transcription factor 3)
- DGKB (diacylglycerol kinase beta)
- N4BP2 (NEDD4 binding protein 2)
- RNASET2 (ribonuclease T2)
- SMG5 (SMG5 nonsense mediated mRNA decay factor)
- GPR171 (G protein-coupled receptor 171)
- STYK1 (STY kinase 1)
- NPR1 (natriuretic peptide receptor 1)
- MPV17L (MPV17 mitochondrial inner membrane protein like)
- MPHOSPH10 (M-phase phosphoprotein 10)
- MCRS1 (microspherule protein 1)
- TTLL5 (tubulin tyrosine ligase like 5)
- CENPF (centromere protein F)
- SMIM13 (small integral membrane protein 13)
